Gene set: BRD-K13662825_dinaciclib_PC3_24_h_0.04_um
Species: Homo sapiens
Database: Harmonizome dataset LINCS L1000 CMAP Signatures of Differentially Expressed Genes for Small Molecules
Set type: small molecule perturbation
Association: gene-small molecule associations by differential expression of gene following small molecule perturbation
Measurement: gene expression by L1000 assay

Increased expression (121):
AREG MXI1 CHN2 AOX1 DIRAS3 CPVL SCARB2 SELENOP CES1 BLNK TMT1A COBLL1 PLPPR1 MBNL2 CTSB ORM1 IL1R1 DACH1 AMFR RBP1 DLX2 DRC9 DDOST CADM1 MT1E
APLP2 CKB STC1 CXCL2 MDFIC SERPINA5 FHL1 MXRA7 HMGN4 SDC2 AQP1 CPB1 TMBIM6 FGFR3 SLC39A8 PLBD1 COL3A1 REG1A HLF MT1F CD46 GADD45B MT1M FRY LYZ
CRIM1 TIMP3 GNAI1 SEMA3C COL11A1 TMEM14B SERPINA3 VTCN1 NEBL GLIPR1 GOLGA8B TCF4 TXNIP LYPLA1 CERS6 SPARC ADD3 AIDA NTS URI1 SERPINA1 ID4 RHOB OSBPL8 LAMP3
FOLR1 CXADR MT1H REG3A CITED2 COL4A5 SEL1L3 ENO1 RELN DNAJC6 ACVR1 DUSP1 SPP1 PRKAR2B MAOA MYC P4HB ADCY1 WNT5A SHC1 BEX1 CLU NLRP2 ERBB4 CFI
DHRS2 PLOD2 1060P11.3 CTSO MCUR1 MAN1A1 SCGB1A1 ALDH5A1 CTSS KCNJ16 GPNMB H1-2 ISYNA1 TGFB1 CXCL8 TBC1D9 IGFBP2 CTSC GPM6A ATF3 ATP2B1

Decreased expression (79):
- ABCF3 (ATP binding cassette subfamily F member 3)
- ACBD3 (acyl-CoA binding domain containing 3)
- ADORA2B (adenosine A2b receptor)
- AHNAK2 (AHNAK nucleoprotein 2)
- ARMCX6 (armadillo repeat containing X-linked 6)
- ARPP19 (cAMP regulated phosphoprotein 19)
- ASS1 (argininosuccinate synthase 1)
- ATP1B1 (ATPase Na+/K+ transporting subunit beta 1)
- ATP5MJ (ATP synthase membrane subunit j)
- BAG3 (BAG cochaperone 3)
- BASP1 (brain abundant membrane attached signal protein 1)
- BIN1 (bridging integrator 1)
- CAVIN3 (caveolae associated protein 3)
- CCNB2 (cyclin B2)
- CDC20 (cell division cycle 20)
- CDC25B (cell division cycle 25B)
- CDC42EP3 (CDC42 effector protein 3)
- CEACAM5 (CEA cell adhesion molecule 5)
- CHORDC1 (cysteine and histidine rich domain containing 1)
- CRK (CRK proto-oncogene, adaptor protein)
- CX3CR1 (C-X3-C motif chemokine receptor 1)
- DNAJB1 (DnaJ heat shock protein family (Hsp40) member B1)
- DUSP4 (dual specificity phosphatase 4)
- FOSL1 (FOS like 1, AP-1 transcription factor subunit)
- FOXJ3 (forkhead box J3)
- FOXO1 (forkhead box O1)
- GPATCH8 (G-patch domain containing 8)
- HSPA8 (heat shock protein family A (Hsp70) member 8)
- HSPH1 (heat shock protein family H (Hsp110) member 1)
- IL1R2 (interleukin 1 receptor type 2)
- ITPKB (inositol-trisphosphate 3-kinase B)
- JMJD6 (jumonji domain containing 6, arginine demethylase and lysine hydroxylase)
- KLK10 (kallikrein related peptidase 10)
- KLK11 (kallikrein related peptidase 11)
- KRT14 (keratin 14)
- KRT15 (keratin 15)
- KRT17 (keratin 17)
- KRT7 (keratin 7)
- MALL (mal, T cell differentiation protein like)
- MAP4K4 (mitogen-activated protein kinase kinase kinase kinase 4)
- MARCKS (myristoylated alanine rich protein kinase C substrate)
- MED6 (mediator complex subunit 6)
- MKNK2 (MAPK interacting serine/threonine kinase 2)
- MRPS2 (mitochondrial ribosomal protein S2)
- MUC5B (mucin 5B, oligomeric mucus/gel-forming)
- NUP62 (nucleoporin 62)
- PCLAF (PCNA clamp associated factor)
- PHLDA2 (pleckstrin homology like domain family A member 2)
- PI3 (peptidase inhibitor 3)
- PNP (purine nucleoside phosphorylase)
- POLE2 (DNA polymerase epsilon 2, accessory subunit)
- PPARG (peroxisome proliferator activated receptor gamma)
- PUF60 (poly(U) binding splicing factor 60)
- RAE1 (ribonucleic acid export 1)
- RET (ret proto-oncogene)
- RGS2 (regulator of G protein signaling 2)
- RNPS1 (RNA binding protein with serine rich domain 1)
- S100A2 (S100 calcium binding protein A2)
- S100A7 (S100 calcium binding protein A7)
- S100A9 (S100 calcium binding protein A9)
- S100P (S100 calcium binding protein P)
- SERPINB5 (serpin family B member 5)
- SFN (stratifin)
- SLC35F2 (solute carrier family 35 member F2)
- SPRR1A (small proline rich protein 1A)
- TBC1D8 (TBC1 domain family member 8)
- TCN1 (transcobalamin 1)
- TFF3 (trefoil factor 3)
- TIMM9 (translocase of inner mitochondrial membrane 9)
- TRIM29 (tripartite motif containing 29)
- TUBA4A (tubulin alpha 4a)
- TXLNA (taxilin alpha)
- UBE2C (ubiquitin conjugating enzyme E2 C)
- UBE3B (ubiquitin protein ligase E3B)
- USP22 (ubiquitin specific peptidase 22)
- USP3 (ubiquitin specific peptidase 3)
- VGLL4 (vestigial like family member 4)
- YBX3 (Y-box binding protein 3)
- ZHX2 (zinc fingers and homeoboxes 2)
